# valproic acid-4446

Organism: Homo sapiens
Source: Harmonizome dataset CMAP Signatures of Differentially Expressed Genes for Small Molecules
Set type: small molecule perturbation
Association: gene-small molecule associations by differential expression of gene following small molecule perturbation
Measurement: gene expression by microarray

Increased expression (100):
- ARNT (aryl hydrocarbon receptor nuclear translocator)
- TULP2 (TUB like protein 2)
- DSC2 (desmocollin 2)
- HAB1
- CLSTN3 (calsyntenin 3)
- POU5F1B (POU class 5 homeobox 1B)
- MDFI (MyoD family inhibitor)
- KLK11 (kallikrein related peptidase 11)
- MAPK8 (mitogen-activated protein kinase 8)
- BET1L (Bet1 golgi vesicular membrane trafficking protein like)
- ATF5 (activating transcription factor 5)
- RNF2 (ring finger protein 2)
- FCGR2C (Fc gamma receptor IIc (gene/pseudogene))
- ZFP36L2 (ZFP36 like 2 zinc finger CCCH-type)
- ATM (ATM serine/threonine kinase)
- MAP2K6 (mitogen-activated protein kinase kinase 6)
- NOVA2 (NOVA alternative splicing regulator 2)
- EHMT1 (euchromatic histone lysine methyltransferase 1)
- KLHL35 (kelch like family member 35)
- SAFB (scaffold attachment factor B)
- LRRK1 (leucine rich repeat kinase 1)
- MMP7 (matrix metallopeptidase 7)
- DOK1 (docking protein 1)
- SFRP4 (secreted frizzled related protein 4)
- LTB4R (leukotriene B4 receptor)
- PIK3IP1 (phosphoinositide-3-kinase interacting protein 1)
- SYT5 (synaptotagmin 5)
- RPS4Y1 (ribosomal protein S4 Y-linked 1)
- FHL5 (four and a half LIM domains 5)
- TP53I11 (tumor protein p53 inducible protein 11)
- ZFP64 (ZFP64 zinc finger protein)
- JAK3 (Janus kinase 3)
- LRRC37BP1 (leucine rich repeat containing 37B pseudogene 1)
- PODNL1 (podocan like 1)
- CYP2E1 (cytochrome P450 family 2 subfamily E member 1)
- DNAJC16 (DnaJ heat shock protein family (Hsp40) member C16)
- FAM13C (family with sequence similarity 13 member C)
- FRMD8 (FERM domain containing 8)
- GP2 (glycoprotein 2)
- ATP6V0A2 (ATPase H+ transporting V0 subunit a2)
- MAF (MAF bZIP transcription factor)
- SH3BP2 (SH3 domain binding protein 2)
- ADCYAP1 (adenylate cyclase activating polypeptide 1)
- HGFAC (HGF activator)
- MTMR7 (myotubularin related protein 7)
- ABI2 (abl interactor 2)
- ZNF235 (zinc finger protein 235)
- ETS1 (ETS proto-oncogene 1, transcription factor)
- SLC35D1 (solute carrier family 35 member D1)
- CWH43 (cell wall biogenesis 43 C-terminal homolog)
- GALNT3 (polypeptide N-acetylgalactosaminyltransferase 3)
- MYO15A (myosin XVA)
- EXOSC1 (exosome component 1)
- CYTH4 (cytohesin 4)
- PKP4 (plakophilin 4)
- ESR1 (estrogen receptor 1)
- RELB (RELB proto-oncogene, NF-kB subunit)
- INSL4 (insulin like 4)
- HTR1D (5-hydroxytryptamine receptor 1D)
- PLEK (pleckstrin)
- PSG9 (pregnancy specific beta-1-glycoprotein 9)
- ONECUT2 (one cut homeobox 2)
- SLC9A8 (solute carrier family 9 member A8)
- MS4A1 (membrane spanning 4-domains A1)
- KCNH2 (potassium voltage-gated channel subfamily H member 2)
- CXXC4 (CXXC finger protein 4)
- IL1R2 (interleukin 1 receptor type 2)
- SMPD2 (sphingomyelin phosphodiesterase 2)
- PLXNB2 (plexin B2)
- CLCN7 (Cl-/H+ antiporter 7)
- ATXN2L (ataxin 2 like)
- EDNRA (endothelin receptor type A)
- PCDHGA10 (protocadherin gamma subfamily A, 10)
- NPL (N-acetylneuraminate pyruvate lyase)
- PRKCE (protein kinase C epsilon)
- CYP1A1 (cytochrome P450 family 1 subfamily A member 1)
- GLS (glutaminase)
- SIRPA (signal regulatory protein alpha)
- GRK5 (G protein-coupled receptor kinase 5)
- OAS1 (2'-5'-oligoadenylate synthetase 1)
- GLB1L (galactosidase beta 1 like)
- REL (REL proto-oncogene, NF-kB subunit)
- CHRNB3 (cholinergic receptor nicotinic beta 3 subunit)
- NRF1 (nuclear respiratory factor 1)
- ADGRL3 (adhesion G protein-coupled receptor L3)
- TMPRSS15 (transmembrane serine protease 15)
- PIP5K1A (phosphatidylinositol-4-phosphate 5-kinase type 1 alpha)
- AIF1 (allograft inflammatory factor 1)
- SLC7A9 (solute carrier family 7 member 9)
- CD52 (CD52 molecule)
- KCNJ15 (potassium inwardly rectifying channel subfamily J member 15)
- GPLD1 (glycosylphosphatidylinositol specific phospholipase D1)
- DES (desmin)
- MPZ (myelin protein zero)
- DDR1-DT (DDR1 divergent transcript)
- PGLYRP1 (peptidoglycan recognition protein 1)
- NSD3 (nuclear receptor binding SET domain protein 3)
- EPHB2 (EPH receptor B2)
- CCR9 (C-C motif chemokine receptor 9)
- CBLC (Cbl proto-oncogene C)

Decreased expression (98):
ATAD5, NOL10, BMP4, HDAC5, MN1, SLC3A1, LMO7, NFKBIB, LYL1, IL22, H2AC18, CIDEC, IDI2-AS1, ME3, ZNF446, PACC1, FGF23, CES3, CCDC186, IFI6, TUBB2B, TELO2, PHC1, WNT16, NKX3-2,
ANKH, PAQR5, GNG7, TFAP4, POMT2, CSF1R, MT1M, S100A3, PRKG2, BCL11B, INF2, COBL, GTF2A1, ACTR8, SMR3A, SEMA4A, CLIC3, FKBP5, MAP6D1, FRK, ETV6, PTPRS, SAMSN1, FARP2, EPHA4,
YY2, TAB1, PLA1A, H4C3, GNG3, ADAM23, EFNB1, PICK1, VGF, IFNA14, EGFL7, PFKFB4, TRAF2, THRAP3, ZNF639, ZNF768, BNC1, SCIN, PADI1, LINC00597, FRMD1, FRS2, SAMD9, ALPK1, TPCN1,
AFF4, PTPRH, PLSCR2, CAPN15, CEMIP, ABTB2, COLGALT2, CLDN14, HYMAI, MCTP2, EXD3, KPNA5, MSRA, IRF2BP1, H2BC11, MXRA8, MUC3A, HECTD3, RNF122, SPTBN2, TMEM177, DNAH7, PIN1P1
